Organism: Homo sapiens
Source: Harmonizome dataset LINCS L1000 CMAP Signatures of Differentially Expressed Genes for Small Molecules
Set type: small molecule perturbation
Association: gene-small molecule associations by differential expression of gene following small molecule perturbation
Measurement: gene expression by L1000 assay

Increased expression (45):
SERPINB13, LGALS8, XIST, F3, 1060P11.3, IGLJ3, FGFR3, IGKV1-5, CLU, TNFSF10, CDKN2A, BIK, SNAP25, CPM, IL32, EPHB2, TMEM176B, IKBKE, TBC1D9B, LCN2, RPL38, ENO2, SERPINF1, ADORA2B, SERPINA3,
IGKC, PTGES, IGKV3-20, ALOX5AP, ITPK1, SERPINB3, SLC1A3, SSX1, GZMA, ALDH1A1, ELF3, C1S, MUC5B, SCLY, STX1A, C3, WFDC2, ASRGL1, AHNAK, GPRC5A

Decreased expression (53):
ANXA3 BST2 BTG3 C6orf62 CADM1 COBLL1 CTBS CXCL12 CXCR4 CYP4B1 DHTKD1 EDNRB FAM13A FGF13 FLRT3 FOLR1 G0S2 GMPR GPM6B HAT1 HGF HMGN3 HSPA1A HTRA1 ID1
IDI1 IGFBP5 LSM14A MAN1A1 MSMO1 NEBL NR1H2 ODC1 PDGFC PEG10 PHF20 PLN PPP3CA QKI RRAGD SDHB SEMA3C SEPHS1 SNAI2 SORL1 SPARC SRPX STK26 TACSTD2 TMSB15A
TSPYL5 TYRP1 YME1L1

Set: BRD-K60866521_idelalisib_A375_24_h_1.11_um
